Gene list: 6hr captopril
Species: Rattus norvegicus
Database: Enrichr library TG GATES 2020
Set type: genes differentially expressed in rat or human cells and tissues after a compound
Resource: https://toxico.nibiohn.go.jp/english/

Genes (59):
Adamts12, Ahnak, Akap9, Anxa1, Arrdc2, Arrdc3, Atg10, Birc2, Ccnd1, Chd7, Chmp4c, Clmb, Col4a5, Cyp4v3, Dusp1, Eif1a, Eppk1, Evi2b, Fhl1, G6pc2, Gpd2, H1f0, Il1r1, Jun, LOC100912622,
LOC102547700, LOC102548374, Lratd2, Mal2, Mras, Dtnb, Net1, Nfatc2, Otud1, Prpf38b, Pspc1, Pus3, Rad18, Rbms3, S100a9, Slc25a25, Slpi, Smg5, Sorl1, Tagln, Tent5c, Tmbim7, Tnfaip3, Tnrc6b, Tollip,
Tpm2, Trim25, U2af1l4, Ubd, Utp18, Wfdc2, Wsb1, Yrdc, Zbtb20
